Organism: Mus musculus
Source: KEA3, kinase perturbations GEO library
Content: genes that change after a single kinase is perturbed (GEO study)

Genes (288):
Gm17227, Nudt21, Thbs3, Gpr34, Klf3, Fgl1, Lrrc74b, Mmp14, Gm20199, Fbxl12os, 2010003K10Rik, Btg4, Gm21953, C030034I22Rik, Tas2r105, C80154, Fut1, AI428301, Guca2a, Krt33b, Gm16740, Krt36, Dkk2, Exosc6, Tgm5,
Vmn1r9, 2410004I01Rik, Cped1, Hnf1a, Dspp, D1Ertd259e, 4921525D07Rik, 1700012A03Rik, 6430553K19Rik, 2810430I11Rik, Wfikkn1, 9430091E24Rik, 4933414I15Rik, Cpa1, Anxa11os, 4933437G19Rik, Ctse, D16Ertd6e, Dync1li1, Slc5a10, Stk32a, Clspn, Ccl27b, Zim2, Prl8a2,
Iba57, A330043J11Rik, Wnk4, Slc36a3, GM16707, Krtap5-2, Itpka, Abca16, Cda, Cd300lf, Rec8, Dgki, Gjb5, 1700016H13Rik, C79015, Gm3893, Cyp2c37, Ddn, Gm17762, 4930481B07Rik, 2810474C18Rik, Gm12500, Pabpc1l, Nkx6-1, Insl6,
Parp11, Wdr62, Adamtsl2, 4930566F21Rik, AU021745, Lcn8, D230038C21, D4Ertd617e, Xirp1, Rbm11, Cxcl13, Cdc42ep2, Lag3, Snord116, D930002L09Rik, Clec7a, Tmem275, Itfg2, 9130015A21Rik, Vsig8, Mup5, Rcvrn, Bhlha9, Srsf10, 4933433H22Rik,
Bfsp2, Gm2090, H19, Trim59, C78282, 4732416N19Rik, 4930591A17Rik, Zim3, Crygb, Tnfrsf17, Ropn1, Hoxaas2, Psg17, Phgdh, Cryba2, Prss28, Cyp2a5, Cripto, 4933427C19Rik, Trim13, Rhox9, 1810009N02Rik, Tcap, Mcpt-ps1, D330013E07Rik,
5430402P08Rik, Nxf2, Anxa9, A930005N03Rik, Gm19966, Prickle3, Gm5859, Gpr84, Far2, Scn11a, Ripk3, Lhx4, Prss54, A730062M13Rik, AL023051, Gata5os, 1700066J03Rik, H1f8, Spata31f1b, Tmem232, D18Ertd169e, 1700049J03Rik, Hmcn1, 4921515L22Rik, 4933402J07Rik,
Jkampl, D1Ertd86e, Clta, Hoxa13, Krt71, Them7, 4930592A05Rik, 9430082L08Rik, 1700045I11Rik, Inhbc, Gpr50, Gm20611, Vax2os, Phxr1, Bmp8a, 4930588J15Rik, Tal1, E230013L22Rik, Cep83os, Gm19434, Igkv6-25, 8430431K14Rik, Cort, Trpd52l3, 6720422M22Rik,
1700109K24Rik, Fbxw27, Cstdc1, Rspo4, 4930403O15Rik, GM19322, Psors1c2, Tmsb15a, Rab39a, Pink1, 2700068H02Rik, 4930505M18Rik, Ninj2, Vmn2r26, 2210409D07Rik, Dennd5b, Ccdc70, Mid1, Sox18, 1700034J04Rik, Dlx4os, Gsdmc, Dhrsx, Hdac8, BC028471,
Alpi, 4922502N22Rik, Adam12, Ermardl1, Gm11545, Ccl27al, Cd99, Dnah5, Ggn, Or52a5, Serpina10, Plekhh1, 9530020O07Rik, Gm6756, Nscme3l, BC025933, Ccna1, Vmn1r29, Tmem117, Ear1, Sapcd2, 1810013A23Rik, D330050G23Rik, 1700110K17Rik, 4930568G15Rik,
4833444G19Rik, Slamf8, C87499, Iqcf4, Vmn1r148, Rtkn2, Zfat, D10Ertd533e, Obscn, Entpd8, 4931406E20Rik, A930018O16Rik, Otop2, 4930478L05Rik, Gamt, Igsf6, Ifna11, Erdr1x, Nrip2, Usp17lc, Wnk1, a, Irx4, 4933433G19Rik, Tspan10,
Clec5a, Atg9b, Pkd2l1, Gjd4, 4930578G10Rik, Defa24, Rbks, Gstt3, Ccdc183, Extl1, Mob3b, Gp5, Catspere2, Ankrd55, 4930413F20Rik, Slurp1, Bid, Gm10857, Gm19569, Trim69, AU042950, Prl4a1, Slc11a1, Arhgap10, Irak2,
Zfp9, Mnd1, 5430417C01RIK, Ddx43, Rsph4a, Fut9, 9430037G07Rik, GM19651, Ribc1, Slc25a47, Fam236e, 4930414N06Rik, 4733401D01Rik

Set: PINK1 KO MOUSE GSE60413 SAMPLE 2270
